PPARG OE MOUSE GSE10192 CREEDSID GENE 2732 DOWN
Mus musculus (genes given as human orthologs), ChEA3 benchmark signatures

Content: genes that go down after a single transcription factor is knocked out, knocked down or overexpressed (GEO study)

Genes (358):
ACSL3 ACTN1 ADAMTS1 ADGRA2 AFAP1L2 AGFG1 AHNAK2 AHR AK3 ALPL ANKRD1 AP4E1 APCDD1 AQP1 AQP5 ARMCX1 ARPC3 ASTN1 ATP7A B3GNT9 BAZ1A BCL2 BHLHE40 BMPER BRD2
BRINP3 BST2 C1QTNF6 CALCB CAMK2N1 CASP8AP2 CAVIN4 CBFB CBLL1 CCN1 CCN2 CCN4 CCNE2 CCNT1 CD276 CDC6 CDK6 CDK8 CELF5 CEMIP CEMIP2 CEP83 CLCA1 CLEC11A COL11A1
COL4A5 COL8A1 COPG2 CP CPA6 CPEB1 CPNE2 CPSF2 CSF2RBP1 CSRP1 CYP51A1 DANCR DBT DDX19A DDX21 DHCR7 DHPS DLGAP4 DLX1 DMP1 DMXL2 DNM3OS DOCK5 DPYSL3 DSTYK
DUSP4 DUSP6 EEA1 EFNA1 EGR1 EGR2 EGR3 EHHADH EIF2AK2 ELOVL4 EMB EML1 ENO2 EP300 EPHA3 EPS8 ETV6 FABP5 FAM20C FARP2 FAT1 FBN2 FBXO33 FBXW7 FGFR1
FHOD1 FMOD FN1 FNIP1 FNIP2 FOS FOXD1 FOXF2 FRMD6 FTO GADD45A GADD45G GASK1B GCHFR GCNT1 GDNF GNA13 GPC4 GPNMB GPR155 GPT2 GRB10 GRB14 GXYLT2 H2BC21
HAS2 HK2 HMOX1 HOXD8 HSDL1 IBSP IDI1 IER2 IFI44 IFIT1 IGIP IL12RB1 IL33 INF2 INSC IRGM IRX3 IRX5 ISG15 ITGA10 ITGA6 ITGBL1 ITPRID2 IVNS1ABP JAZF1
JUNB KCNK2 KCNT2 KCTD10 KCTD15 KHDRBS3 KIF26B KLF16 KLF4 KLHL2 KLHL30 KLHL42 LAMA1 LAMA4 LAMB2 LIG4 LMO7 LONRF1 LRCH2 LRFN4 LRP4 LRP8 LRRC75A LRRC75B LTC4S
MAFG MAGI2 MANBA MAX MBOAT1 MBTPS2 MEF2C MEGF10 MET METTL25 MEX3D MFHAS1 MKX MMP14 MREG MSL2 MSMO1 MVD MYC MYH10 MYO5A NAA16 NBEAL1 NCDN NCF4
NDRG1 NDRG4 NDUFAF4 NEXN NKD2 NLRC5 NOL10 NOL8 NOLC1 NOP58 NOSTRIN NREP NRG1 NUFIP2 NXPE4 OLFM1 OMD OTUD1 P4HTM PACS2 PAK3 PALM2AKAP2 PAPPA2 PARD3 PARP8
PBX3 PCDH18 PCDH19 PCDHB3 PDE5A PDE8A PDGFA PDGFD PDLIM5 PFAS PHEX PIK3R3 PLA2G7 PLAC8 PLCE1 PLEKHG4 PLEKHO1 PLXNA2 PNN PORCN POSTN PPRC1 PREX2 PRKDC PRKG2
PRR5L PTBP3 PTCHD4 PTGS2 PTH1R PTPRD PTPRG PTPRVP PUS7 PUS7L RAB20 RAB30 RAB4A RAP1GAP RBAK RBM19 RCOR1 REEP3 RELL1 REPS1 RERG RETREG1 RFX7 RIN1 RNF149
ROR2 RRS1 S100B SALL1 SAP30 SATB2 SBK1 SC5D SCO1 SEMA3A SEMA4C SEPTIN5 SERINC5 SERTAD2 SERTAD4 SETD1B SETD5 SINHCAF SIPA1L3 SLC36A4 SLC41A2 SLC7A6OS SLCO3A1 SMIM13 SMTN
SPATA13 SPIN4 SQLE SREBF2 SRPX STARD4 SYBU TANC1 TAOK3 TAPT1 TBX2 TCF7 TFAP4 TGFB2 TGFB3 THOC2 TLR1 TMEM121 TMEM170B TMEM176A TMEM176B TMEM45A TNC TNFAIP6 TNFRSF11B
TNFRSF19 TNN TOM1 TRIB2 TRPV2 TSHZ3 TST TUG1 TWIST1 UGGT2 URB2 USP18 USP38 USP46 UTP20 VAC14 VLDLR WASF1 WIF1 WNT4 XPNPEP3 XYLB YTHDC2 ZBED4 ZBTB41
ZC3H18 ZCCHC14 ZCCHC2 ZDHHC2 ZFHX3 ZFHX4 ZFYVE26 ZNHIT6
